# N-Nitrosodiethylamine-1.67 mg/kg in Saline-Rat-Liver-3d

Organism: Rattus norvegicus
Source: Enrichr library DrugMatrix
Set type: genes differentially expressed in rat or human cells and tissues after a compound
Resource: https://ntp.niehs.nih.gov/drugmatrix/

Up-regulated or higher (276):
Abcb11, Acaa1b, Acadl, Acp2, Acy1, Adprs, Ahcy, Aifm1, Ak3, Akap4, Akr1c3, Akr7a3, Alb, Aldh3a2, Apoa1, Apoc1, Apoe, Arf5, Tat, Atp5f1d, Atp5mc3, Atp5pb, Babam2, Baz1b, Bola1,
Bri3, Bzw1, C18h18orf32, C1h11orf58, C1qbp, C5h1orf210, C9, Ca2, Camk1, Ccdc47, Ccl6, Ccng1, Cd302, Cd3d, Cd74, Cdc42, Cdipt, Cdkn1a, CES5, Cfi, Churc1, Cideb, Cldn3, Clk4, Cmpk1,
Cops9, Cpt1a, Creg1, Csde1, Cycs, Cyp2c22, Cyp2e1, Dcxr, Ddx1, Ddx24, Ddx6, Decr1, Desi2, Dgat2, Dhrs1, Dnaja2, Uox, Dohh, Dsp, Dynll2, Ebpl, Eef1b2, Eef2, Eif2s1, Eif3g,
Eif4a1, Eif5, Enpp2, Ephx1, Erlin1, Esd, Etf1, Exosc4, Fam98a, Fh, Ftcd, Fth1, G0s2, Gadd45a, Gamt, Gc, Gclc, Gclm, Gda, Gemin6, Glyatl2, Grpel1, Gsta2, Gstm1, Gstt3,
Herpud1, HIST1H4B, Hmgcr, Hmgn1, Hprt1, Hrg, Hrk, Hsd17b2, Hsd17b6, Hspa8, Hspb8, Hspe1, Idi1, Immt, Ipo7, Itpa, Jagn1, Jtb, Lamtor2, Larp4b, Lcat, Ldhal1, Lig1, LOC100912041, Lsm5,
Map2k5, Mbl1, Mcrip2, Mdh2, Mgmt, Mgst1, Mpst, Mrpl28, Mrpl43, Mrpl9, Mrps12, Mrps16, Mrps23, Mtarc2, Mterf4, Ndel1, Ndufa10l1, Ndufa5, Ndufb8, Ndufs7, Nedd8, Nek6, Nfe2l2, Nherf1, Nit2,
Nme3, Npc2, Nr0b2, Nr1i2, Nsa2, Odc1, Osbpl9, Pacsin3, Pah, Pbld1, Pck1, Pdrg1, Pebp1, Pemt, Pex19, Pfdn2, Pgam1, Pgap6, Pgk1, Phlda3, Pias3, Plau, Plk2, Polr2g, Polr2i,
Ppa1, Ppif, Ppp1cc, Ppp1r3c, Prdx4, Prkd3, Psma1, Psma4, Psma6, Psmb3, Psmc2, Psmc4, Psmd5, Psmd6, Pttg1ip, Rab29, Rack1, Rbis, Rbm25l1, Rbp1, Retsat, RGD1563521, RGD1564906, RGD1565157, Rmp24,
Rpl10a, Rpl18, Rpl23, Rpp14, Rps10, Rps11, Rps19, Rps20, Rps3a, Rps6, Rpsa, Rraga, RT1-Da, Samm50, Sar1b, Sc5d, Sds, Selenop, Selenow, Sephs2, Serpina10, Slc25a10, Slc25a33, Slc2a2, Slc31a2,
Slc40a1, Slc7a9, Smim7, Snrnp25, Snrpel1, Sod1, Ssna1, Stat2, Stbd1, Sub1, Tcp1, Tfam, Tfrc, Thap3, Timm13, Tm4sf4, Tmed7, Tmed9, Tmem147, Tmem14c, Tmem256, Tmem41a, Tmem50a, Tmub1, Tns1,
Top1, Tprg1l, Trappc13, Tsku, Ttc1, Tubb4b, Txn1, Uba2, Ubl4a, Ufsp2, Ugt2b15, Uqcrc2, Urah, Use1, Usp2, Utp3, Vdac2, Vdac3, Vps29, Wbp1l, Wbp2, Wfdc2, Xylb, Ywhah, Zdhhc16,
Zfp354a

Down-regulated or lower (324):
A2m, Aadac, Aadat, Abca8a, Abcc6, Acaa2, Acadm, Acat1, Acly, Acox1, Acsm2, Acss2, Adh1c, Adi1, Adora3, Auh, Agpat2, Agt, Akr1c14, Akr1d1, Aldh6a1, Amacr, Amfr, Ang, Aox1,
Apcs, Apoa2, Apoa5, Apoo, Arap1, Arhgef19, As3mt, Asgr2, Atp13a1, Atp5f1a, Atp5f1c, Atp5mc1, Avpr1a, Azgp1, Baat, Banf1, Bcap31, Bmal1, Bsg, C1qa, C2, C3, C4bpa, C4bpb, Ca3,
Canx, Capn15, Cavin3, Ccz1, Cd14, Cdc50a, Cdh1, Cdo1, Cept1, Chka, Chpt1, Chst10, Cisd1, Clpx, Clta, Clu, Clybl, Cmbl, Col18a1, Comt, Cox5a, Cox7b, Cp, Cpb2, Crot,
Cs, Cth, Ctsc, Cxcl12, Cxxc5, Cyp2a2, Cyp2c11, Cyp2c6, Cyp2j3, Cyp3a18, Dapk1, Ddc, Dhtkd1, Dio1, Dmac1, Dmgdh, Dnase1l3, Dnpep, Dpp4, Dpyd, Dram2, Dus1l, Ebp, Ece1, Echdc2,
Eci3, Ehhadh, Ei24, Emc3, Enpp3, Ephx2, Etfb, Ethe1, F10, Faap24, Fabp1, Fabp7, Fads1, Fads2, Fah, Fahd2a, Fam120a, Fasn, Fbp1, Fetub, Fgb, Fmo1, Fmo3, G6pc1, Gabarap,
Gbe1, Gckr, Ghdc, Gjb1, Gk, Gldc, Glod5, Glul, Gne, Gnmt, Grhpr, Gucy1b2, Hacl1, Hadh, Hadhb, Hao2, Hhex, Hibadh, Hmga2, Hnrnpk, Hp, Hsd17b12, HSD3B, Hspa5, Htra1,
Ibsp, Ier2, Inhbe, Insig2, Irf2bpl, Itih3, Itih4, Ivd, Kank1, Kat2b, Kcna2, Khk, Klkb1, Kynu, Lamp1, Ldha, Lgals8, Lhpp, Lipc, Litaf, Lix1l, LOC120101643, LOC120102456, LOC685548, Lrp1,
Lypla1, Mag, Man1a1, Manf, Maob, Marchf6, Mgat3, Mgat4b, Mmp2, Mrpl15, Mrpl32, Mrpl41, Mrps5, Ndufs2, Ninj1, Nipsnap1, Nlgn2, Nme2, Nnt, Notch2, Nptxr, Nr1h4, Nrep, Nt5e, Nudt4,
Orm1, Os9, Osgin1, Otc, Pabir1, Papss2, Park7, Pcbp1, Pcca, Pdia3, Pdia5, Pecr, Perp, Pgrmc2, Pigr, Pklr, Plaat3, Plbd1, Plbd2, Plg, Pnrc1, Pc, Pon1, Popdc2, Ppdpf,
Ppp4r3a, Prelid1, Prodh2, Prph, Psmb4, Psmd2, Psme4, Pts, Pxmp2, Pyroxd2, Rab38, Rarres2, Rbbp7, Rbm39, Rdh7, Reep6, RGD1561181, RGD1565889, Rida, Rnase4, Rnf130, Rnls, Rpl10, Rpl12, Rpl29,
Rpl32, Rpl6, Rps15, Rps8, Scn4a, Scp2, Sdf4, Sdhb, Sdhd, Selenoh, Serp1, Serpina3c, Serpina3m, Serpina3n, Serpind1, Sert1, Shmt2, Sigmar1, Slc10a1, Slc22a1, Slc22a18, Slc25a3, Slc39a8, Slc6a13, Slco2b1,
Smad5, Smpd1, Snw1, Sparc, Spp2, Srd5a1, Stac3, Sult1a1, SULT1C1, Sult1e1, Sult2a1, Dst, Sumo3, Tacr1, Tars1, Tcea3, Tent2, Tgoln2, Tm9sf2, Tmed10, Tmem135, Tmem150a, Tmem176a, Tmem183a, Tmem205,
Tmem53, Tmem97, Tnfrsf9, Tollip, Tpt1, Trap1, Trrap, Tsc22d1, Tst, Ugp2, UGT1A6, Upb1, Uqcrh, Uso1, Vegfa, Vkorc1, Vmp1, Vps51, Vrk3, Vtn, Yipf1, Zfand6, Zfp36l1, Znrf1
